Organism: Rattus norvegicus
Source: Enrichr library DrugMatrix
Set type: genes differentially expressed in rat or human cells and tissues after a compound
Resource: https://ntp.niehs.nih.gov/drugmatrix/

Up-regulated or higher (299):
Rps3a, Mcee, Apoe, Nap1l4, Amfr, Slc10a1, Mrps7, Lage3, Pccb, Atg101, Pfdn5, Tsku, Ca3, Yrdc, Hacl1, Pmvk, Atp6v1c1, Cdc50a, Tars1, Tst, Ugdh, Mrpl43, Hhex, Erp29, Sar1b,
Hprt1, Aspg, Stat3, Ppa1, Cavin3, Klkb1, Gusb, Dram2, Vps29, Tm9sf2, Trap1, Plekhf1, Sumo3, Tacr1, Pc, Rps10, Itih3, Abhd14b, Gck, Atad3a, Gsta2, Cops9, Ifrd1, Agxt2, Slc22a7,
Ndufb11, Fmo1, Rnf128, Mrps12, Ivns1abp, Swi5, Gspt1, Mrps16, St3gal6, Enc1, Msrb1, Acaa1b, Rab11a, Acaa2, Lurap1l, Bet1, Rheb, Ncln, Gc, Mrps24, Rbbp7, Mat1a, Rnls, Clic2, Sec22b,
Pck1, Orm1, Abcf2, Acsl4, Pfdn1, Mrpl9, Igfbp2, Alad, Ndufa5, Cdc42ep4, Psme1, Naxe, Ubl3, Wdr11, Haao, Rpl23, Uox, Ndufs7, Slc22a1, Tmem147, Tmem50a, Mrpl53, Stmp1, Stt3b, Cpt1a,
Gnmt, Acly, Cmbl, Rbis, Mrpl28, Ccdc126, Serpina3c, Mrps11, Psmb10, Sh3gl1, Rdh11, Erlin1, Lamtor1, Tcp1, Nudt21, Mrfap1, Psmb7, Mgmt, Nupr1, Mat2b, Psmd6, Tmem205, Cyp2c22, Akr1a1, Cfap20,
Ubl4a, Plg, Retreg1, Mrpl17, Fam98a, Nipsnap1, Ppp1ca, RGD1564906, Khk, Baat, Peli1, Sdf2l1, Pemt, Pnpla2, Tgoln2, Sigmar1, Polr2c, Adss2, Tor1a, Cd99l2, Gsr, LOC679725, Nudt4, Psmd3, Cox14,
Gfm1, Cyp17a1, Cdkn1a, Immt, Cdv3l1, Gbe1, Mtarc2, Pxmp4, Itpa, Serpina10, Mtch2, Proc, Tat, Prdx4, Dpys, HSD3B, Abcb11, Cox7a2l, Rarres2, Rps15, Copz1, Fth1, Cebpa, Mfsd2a, Mrpl16,
Ppp1cc, UGT1A6, Eif2s1, Acat1, Maf1, Inpp5f, Guk1, Grpel1, Serp1, Tmed7, Apoa2, Polr1h, Apoa5, Trim28, Cyb5a, Ndufb8, Glyatl2, Marchf6, Cisd1, Atp6v0b, Lrp1, Inmt, Tmpo, Apoa1, Anapc2,
Yipf1, Ttc1, Il6r, Calm3, Pigu, Adora3, Nubp1, Ddx1, RGD1563521, Stard10, Spcs3, Psmd13, Cd302, Rpl39, Asgr2, Eif4a1, Dctpp1, Gars1, Mrpl15, Bsg, Sbk1, Nek7, Kgd4, Ltv1, Rcl1,
Slc66a2, Tmem256, Ipo7, Usp38, Mrps25, Txn1, C18h18orf32, Ppp2r1b, Pacc1, Anapc11, Usp5, Cyp3a18, Tbca, Mdfic, Psmb3, Acad8, LOC100912041, Tmem14c, Polg2, Prodh2, Btf3, A2m, Kdelr1, Fkbp11, RGD1561181,
Larp4b, Pnpt1, Bri3, Sub1, Laptm4b, Slc25a33, Stap2, Zfp354a, Herpud1, Klf9, Hcfc1r1, Gprc5c, Tmem97, Nedd8, Spp2, Hadh, Ypel3, Mtarc1, Tuba1b, Tnfaip1, Yipf5, Timm21, CES5, Slc38a2, Puf60,
Pgam1, Ube2z, Cyp51, Ammecr1l, Rnd2, Eif2s2, Pfkfb1, Unc50, Rpl12, Sorbs2, Clpx, Usp3, Hbs1l, Uso1, Itih4, Atp5f1a, Serpina3n, Stbd1, Gnb1, Cdc42, Sc5d, Arid5a, Macrod1, Acadvl

Down-regulated or lower (301):
Cyp2e1, Comt, Cideb, Hand1, Uqcrh, Ltap1, Eef2, Atp5mc1, Ldhal1, Selenow, Cfi, Rb1, Chpt1, Agt, Plbd2, Ugp2, Fetub, Lamp1, C1qc, G0s2, Kank1, G6pc1, Myh9, Cept1, Aldh6a1,
RGD1309362, Pbld1, Manf, Usp18, Abat, Cox7b, Ninj1, Adra2b, Asgr1, Rpsa, Mgst1, Hsd17b12, Hao2, Pxmp2, Insig2, Id2, Nipsnap3a, Gamt, Snrnp25, Atp5pb, Azgp1, Abcc6, Slc25a30, Plk2, Perp,
Mxd4, C3, Rnase4, Tpsb2, Fgb, Hspb3, Ccl6, Tyrobp, C1qb, Myd88, Ube2l6, Dgat2, Hsd17b6, Snrpel1, Acsl1, Tm4sf4, Sult2a1, Atp5mc3, Clu, Pgk1, Rnaset2, Nr1h3, Aldh3a2, Ces1c, Fahd2a,
Fam120a, Ftcd, Vdac3, Hsd17b10, Cd74, Apoc1, Pgap6, Slpi, Dnajc3, Rbm25l1, Ndufa3, Tmbim6, Atp5f1c, SULT1C1, C8b, Vkorc1, Ndufb10, Adi1, Hibadh, Sdc2, Echdc2, Hspe1, Tmem248, Ppp4r3a, Sod1,
Ephx2, Atp5po, Snrnp27, Cth, Vegfa, Lgals8, Etfb, Micos10, Adtrp, Anp32a, Rpl6, Ephx1, Pon1, Serping1, Cbs, Pigr, Rbm8a, Csrp1, Alb, C10h5orf15, Depp1, Cisd3, RGD1565157, Eci3, Tsc22d1,
Mgat4b, Furin, Uqcrc2, Oas1k, Plpp3, Sparc, Acadm, Pgrmc1, Adprs, Rps5, Pdia3, Mrps35, C1qa, Rida, Pts, Sptbn1, Tmem176a, Tspan31, Stac3, Os9, Rps7-ps20, Cops6, Asic3, Gclm, Tpt1,
Rpl10a, Fabp1, Ebpl, Msmo1, Rpl29, Kcna2, Sec63, Otc, Adh4, Dstn, Slc25a3, Rdh7, C4bpb, Hspa5, P4hb, Gjb1, Serpind1, LOC100910973, Hsbp1, Pabir1, Acadl, Tfrc, Lipc, Rpl10, Ang,
Btg2, Cmpk1, Bckdhb, Fbp1, Popdc2, Lactb2, C13h1orf115, Rai14, Avpr1a, Akr1c14, Cyp2c6, Hmgn1, Pah, Cyp3a23-3a1, Smpd1, Maob, Nlgn2, Echs1, Atp6ap2, Amacr, Aif1, Ndufb7, Use1, Eef1b2, Pdia5,
Rpl32, Eif5b-ps1, Chchd3, Acads, Hrg, Atp5mf, Adh1c, Esd, Gstm1, Katnbl1, Cyp2f4, Aox1, Pnp, Ip6k1, Cycs, Ndfip1, Hp, Churc1, Pon2, Cxxc5, Cp, Nfe2l2, Cd14, Chmp5, Mrpl27,
Ndufb5, Cdo1, Sdcbp, Ctss, Isca2, Pecr, Acss2, Fah, Atf3, Zfp36l1, Rps8, Ak3, Prkd3, Hoga1, Ttn, Pdia4, Mrps5, Rps6, Ugt2b15, Tmed2, Sult1a1, Ahcy, Dhtkd1, Cyp2a2, Smad5,
Fads1, Rack1, Zfp260, Bkgd, Gucy1b2, Gls2, Acyp1, Prdx1, Rbp1, Cyp2c11, Sult1e1, Fam162a, Psma4, Wbp1l, Suclg1, Nt5e, Psma5, Cpq, Ddc, Serpina3m, Vps51, Rps17, Cpb2, Tmem150a, Rad23b,
Tmed9, C1s, Retsat, Cyp1a2, Pnrc1, Rrp7a, Psmc2, Ndufv2, Osgin1, Vtn, Serf2, Dpyd, Bcap31, Unc5a, Cyp4f6, Hnrnpm, Reep6, Arap1, Fbxw5, Cdh17, Rab5if, Dmgdh, Urod, Nme2, Ghdc,
Acox1

Gene list: Digoxin-0.26 mg/kg in Corn Oil-Rat-Liver-3d
